CPC001 HCC515 6H-methyl 7-desoxypurpurogallin-7-carboxylate trimethyl ether-10.0
Homo sapiens, Enrichr library LINCS L1000 Chem Pert

Set type: genes differentially expressed after treatment with a drug or compound
Resource: https://clue.io/

Up-regulated or higher (92):
AAGAB ACOX1 ADSL APOOL ARID4B ATP5PF ATP6V0A1 ATP6V0E1 BCAP29 C5 CCDC30 CEP104 CEP97 CFLAR COL1A2 CPNE6 CRK CTSZ CXCL2 CYP2E1 DICER1 DTNA EZH2 GNL3L HAVCR1
HIC2 ID4 IGF1R IGFALS IGHM IL1R1 INTS9 ITGB3 ITGB4 ITGB5 ITPR1 KCND3 KCNK15 KDM4A KERA KIAA0509 KIAA0894 KIF22 KNG1 LHCGR LINC00312 LMX1B LOC100507009 MAP2K2 MARS1
MDH1 MPP3 NASP NCR1 NCR3 NEU2 NR4A2 NUDT21 P2RX5 PDK3 PIP PIP4K2A PLEKHH3 PLXNB2 PMS2P5 POLR2I PPFIBP2 PPIA PPP1R12B PPP2R5D PRPF18 PRR14 PSG3 PTK2B PTMA
RELB SEC63 SLC38A6 SULT1E1 TAF4 TALDO1 TANC2 TAPBPL TGFBR2 TMEM161A TMEM258 TMPRSS3 TRPM3 XK ZNF821 ZWILCH ZWINT

Down-regulated or lower (52):
ABCB6, AOC1, ARHGEF6, ASGR2, ATF7IP, ATP5MJ, BABAM2, BRAP, CALM1, CASP10, CCDC106, CD24, CDK19, CDKN1C, CEP83, CYP3A43, DDR1, DHRS2, DLK2, DRD3, EHMT1, FOXF1, GATA3, GCAT, GDI2,
GPATCH8, GREM2, H2BC21, HCN2, HLA-DRA, ICAM1, IDH2, IPO13, LMF2, METRN, NFX1, NQO2, NTRK2, PLOD3, PSIP1, RAI14, RETREG2, RPP38, SPR, TNFRSF4, UBQLN2, ZNF839, ZPBP, ZSCAN12, ZSCAN16,
ZYX, ZZEF1
